Organism: Homo sapiens
Source: Harmonizome dataset NIBR DRUG-seq U2OS MoA Box Gene Expression Profiles
Set type: drug perturbation
Association: gene-drug perturbation associations by differential expression of gene following drug perturbation
Measurement: gene expression by RNA-seq

Increased expression (11):
TMEM258, LGALS1, FOXP1, FAU, UBC, RPLP2, PGP, CDC20, UBB, RPS11, RPLP1

Decreased expression (7):
- MAP3K13 (mitogen-activated protein kinase kinase kinase 13)
- PRRC1 (proline rich coiled-coil 1)
- ATAD2 (ATPase family AAA domain containing 2)
- TRAF3 (TNF receptor associated factor 3)
- MED13 (mediator complex subunit 13)
- EPC1 (enhancer of polycomb 1)
- ALKBH1 (alkB homolog 1, histone H2A dioxygenase)

Gene set: CB-25-VR83_0.1uM
Dose=0.1uM (Novartis)
